Gene list: LJP008 HEPG2 24H-I-BET151-0.04
Species: Homo sapiens
Database: Enrichr library LINCS L1000 Chem Pert
Set type: genes differentially expressed after treatment with a drug or compound
Resource: https://clue.io/

Up-regulated or higher (33):
- TSKU (tsukushi, small leucine rich proteoglycan)
- DUSP6 (dual specificity phosphatase 6)
- FEZ2 (fasciculation and elongation protein zeta 2)
- IQGAP1 (IQ motif containing GTPase activating protein 1)
- METRN (meteorin, glial cell differentiation regulator)
- SPON1 (spondin 1)
- DCLK1 (doublecortin like kinase 1)
- TSPYL5 (TSPY like 5)
- ELOVL5 (ELOVL fatty acid elongase 5)
- BEX1 (brain expressed X-linked 1)
- CRELD2 (CRELD disulfide isomerase 2)
- GPNMB (glycoprotein nmb)
- GAB2 (GRB2 associated binding protein 2)
- EIF5A (eukaryotic translation initiation factor 5A)
- STK26 (serine/threonine kinase 26)
- MICAL2 (microtubule associated monooxygenase, calponin and LIM domain containing 2)
- GNAI2 (G protein subunit alpha i2)
- PSMD9 (proteasome 26S subunit, non-ATPase 9)
- TIMM22 (translocase of inner mitochondrial membrane 22)
- ENC1 (ectodermal-neural cortex 1)
- UCHL1 (ubiquitin C-terminal hydrolase L1)
- CALD1 (caldesmon 1)
- TPM1 (tropomyosin 1)
- FADS1 (fatty acid desaturase 1)
- RND3 (Rho family GTPase 3)
- SQSTM1 (sequestosome 1)
- NQO1 (NAD(P)H quinone dehydrogenase 1)
- PIH1D1 (PIH1 domain containing 1)
- GLO1 (glyoxalase I)
- CBR1 (carbonyl reductase 1)
- LAMC2 (laminin subunit gamma 2)
- ODC1 (ornithine decarboxylase 1)
- TES (testin LIM domain protein)

Down-regulated or lower (38):
ALDH1A3, AMACR, B4GALT5, BDH1, CA12, CLMN, COL15A1, CRYBG1, DEPTOR, DNAJC12, FABP5, HBB, HMGCS2, HTRA1, IGFBP2, IL2RG, KRT13, KRT15, MPC2, MTA1, NR2F2, OPN3, PCSK6, PCTP, PEX11A,
PLK2, PRKCH, PXMP2, RAD51C, RGS1, SAT1, SLC1A1, SLC39A8, SORL1, SPP1, SRP72, TP53, TPMT
